Gene set: MYBPHL
Species: Homo sapiens
Database: Harmonizome dataset LINCS L1000 CMAP CRISPR Knockout Consensus Signatures
Description: myosin binding protein H-like. This gene encodes a protein with two immunoglobulin superfamily domains and a fibronectin 3 domain. Alternative splicing results in multiple transcript variants. [provided by RefSeq, May 2012] (NCBI Entrez Gene Database, 343263)
Link: https://ncbi.nlm.nih.gov/gene/343263
Set type: gene perturbation
Association: gene-gene associations by differential expression of gene A following perturbation of gene B
Measurement: gene expression by L1000 assay

Increased expression (250):
IFI27, IFI6, IFIT1, MX1, ISG15, IFI44L, SRPX, ATF3, ISG20, PROM1, OAS2, MX2, SSBP2, WDR7, CXCL8, AKAP12, IFI44, DCN, CDKN1A, MVP, TUBB2A, OAS1, EMP1, TFPI2, IFIT3,
MT1E, UBE2L6, MT1G, GABRP, LY96, EIF5A, SAT1, TRIM22, SERPINF1, HERC6, NT5E, SP110, DLK1, MAFF, TNFSF10, PLSCR1, MT1M, MFAP5, OAS3, MT1HL1, MTUS1, STAT1, EGR3, MT2A, SRC,
PRSS23, CXCL2, STMN2, FCGBP, RCAN1, MME, LGALS3BP, BAMBI, RTP4, ADAMTS1, TM4SF1, OXTR, ABCA8, RGS10, SERPINB2, MT1H, SCGB2A1, NRCAM, IFI35, IFIH1, ADAMTS5, MT1F, GPRC5A, MT1X, DEFB1,
FHL2, POLDIP2, PEG3, KRT19, SELENOW, IRF7, F3, KRT23, NEU1, UCHL1, PRAME, PITX3, GCNT3, TUBA1A, RIPK2, ADM, SLC2A10, MAP1LC3B, NUPR1, SP100, PIGP, ANPEP, GNAS, PLA2G2A, LAMA4,
STX12, PPP1R15A, FDX1, ME2, APOD, KLF6, DEPP1, TEX10, HIGD1A, PMAIP1, CRYAB, C1orf54, CLEC2B, BTG2, CLTB, SRPX2, RARRES1, F2RL1, USP18, ADH1B, FXYD3, AKT3, COLEC12, TIPARP, TFPI,
MEOX2, IFI16, DDX60, RIGI, TSPAN1, C3, DDIT3, IFIT5, CCL20, OPHN1, DOK5, MEN1, TMEM140, RALB, TIMM8B, HTR2B, MAL, AKR1C2, GPR137B, PPA1, LGMN, IL1RN, SLC38A2, SSR3, KLF4,
FABP5, SGCE, TMEM59, PPIF, DDX11, HERPUD1, GBP2, TXNL1, OLFML3, NCAM1, MYO1C, SPATS2L, EIF2S2, LUM, ZMAT3, LHFPL2, SMAGP, BEX4, MUC5AC, IL1B, TP53I3, IFIT2, HERC5, NDN, MBD2,
RPS27L, FHL1, HEXB, BCL2A1, PDGFRL, GSN, P2RX4, HSPA2, RSAD2, AOX1, IL1R1, SFRP1, CXCL1, LGALS9, C14orf132, ANXA2P2, MRPL18, IRF9, SH3GLB1, GPX1, TENT5A, FGB, BEX1, PALMD, KLF10,
AREG, DHRS9, CAMK2N1, TMBIM1, JPT1, MGLL, RTN2, NRN1, CIAO2B, EGR2, ATP5F1C, CHP1, XAF1, FKBP1B, RRAGC, SH3BGR, MYOF, RRAS, CAST, CHEK2, CFB, IL6ST, ALDH1A1, CTSH, CFI,
RGS4, GULP1, LAMP3, ARHGEF6, PRRG1, RNASET2, PLTP, ABCA1, POPDC3, SNCA, BPIFA1, SERPINB8, ATP6V1F, IL6, DRAM1, NIPSNAP1, LAT2, SLC6A14, ICA1, RRAGA, GLRX, AK4, PADI2, ZNF706, ASCL1

Decreased expression (248):
MAP7 USP7 AQP3 FGFR3 SORL1 AKAP8 TPSAB1 RRS1 NFATC3 PRDX2 BGN ELANE MYBL1 SLC37A4 FUBP1 CCNF PODXL AZU1 COL4A3 TARP ELN CHI3L1 KIF20A NELL2 LUC7L3
PRTN3 PLCB3 RXRA DBF4 NDNF FANCL FEN1 TARDBP KIF18B LGR4 SKP2 RAPSN CROCCP2 INSIG1 KRT17 DLGAP5 CTNND1 HNRNPA3 PAXIP1 TBL1X NSD2 HNRNPR CDC7 RBM26 S100A12
LBR FERMT1 SRRM2 HMGB1 CDC42EP3 CPB1 NTS BCLAF1 CACNA2D2 LIG1 ADAT1 WT1 DACH1 HNRNPH3 XPO7 PNISR DEGS1 FASN CDCA4 KAZN TAGLN CTSW LPCAT1 LIMCH1 ADARB1
TRAF5 NOTCH2 HOPX GATAD2A TK1 CHN1 MDC1 PRKDC EPHB2 CERK MPHOSPH9 VPS13A CXCL9 SDC1 SRSF6 SERPINE2 NEAT1 LRIG1 DHCR7 ARID1A CHTOP CD8A TECR SRSF1 ZNF45
ITK PAFAH1B1 FOXM1 EML3 NAA40 UNG SPRED2 GEMIN4 CBR4 NKG7 TMEM63A HNRNPH1 JAG1 ANP32E ANP32A SLIT2 KIF23 NUCKS1 DDHD2 AHSP S100A2 SMARCA4 COMP TMPO RASIP1
SPOCK2 HMGB3 FBXW2 KANK2 SLC7A5 DGKZ NHERF1 SPAG5 DMTF1 LMNB2 MCTP2 RBM38 RACGAP1 SAXO6 LGR5 MSL2 TERF1 HNRNPA2B1 GPSM2 SKIC2 MYL1 UBE2C ZNF266 ARHGDIB FRZB
TENT4A ARGLU1 KIF14 EXOSC10 DCAF8 HEXIM1 NPR3 MMP9 CYP2A6 TNFRSF25 OGT TBC1D31 FAM13A FASTKD3 KIF11 FBXO3 PRKCB PSPH BCL11B HCRT TIA1 NUP160 PRPF3 AEBP1 SLC27A2
KRT14 CSGALNACT1 FAM120A HMGN5 SPP1 DHCR24 PRC1 KHSRP FUS E2F8 PDE4D CYP4F3 IPO9 MPO NAA16 AKR1B1 BIRC5 CBX5 PFAS PWWP3A DDX39A TSPAN12 DNA2 TOP2A SNRPA1
SRRT LRP8 METRN TNS3 ISYNA1 ELOVL6 AUTS2 SLCO1B3 SUV39H1 LEF1 MCM3 BRD8 CKAP4 BCOR NUP188 MGRN1 IL27RA MFHAS1 NPC1 SUB1 EIF2AK2 KIF15 H2AZ2 NHLRC2 ANGEL2
C2CD5 EML4 PTPN13 ESM1 ACTN4 PNN FZD2 NEMP1 SLCO4C1 YEATS4 DNM1 TRMT11 RAD23B ARG1 YKT6 CDH11 PGGHG TSPYL1 POLD2 GPM6A TMEM106C PRRC2B CST7
